Carbidopa (monohydrate)_NCI-H23
Homo sapiens, Harmonizome dataset Tahoe Therapeutics Tahoe 100M Perturbation Atlas

Carbidopa (monohydrate) perturbation in NCI-H23 cell line (Tahoe Therapeutics)

Set type: drug perturbation
Association: gene-drug perturbation associations by differential expression of gene following drug perturbation
Measurement: gene expression by RNA-seq

Increased expression (100):
RAD51B, ETNK1, KDM2A, TPM3, TMEM165, XPO1, ANO6, ZCCHC7, GATAD2B, BIRC6, ERRFI1, PABPC1, BBX, KMT2E, MMP12, ARID2, BNIP3L, CSDE1, COPA, CEP192, LRPPRC, USP34, TANC2, AVL9, SRPK1,
FAF1, CSNK1A1, N4BP2L2, ERBIN, PNPT1, ZMYM2, MED13L, NOTCH2, AKAP9, B4GALT5, CPSF6, NUP58, MNAT1, RPRD2, RFX7, GBE1, ITSN1, SINHCAF, OGA, SNX13, PTEN, LATS2, DENND5B, HELB, GGNBP2,
P4HA1, MIER1, CLOCK, ERC1, PTPN12, ZNF609, TPX2, SNX6, UBR2, UBA6, TOP2A, KCMF1, KDM5A, ZNF207, ACTR2, ANKRD36, TMCC1, USP14, PPP1R12A, DIAPH1, BRWD1, CBFA2T2, MARCHF7, PPP2R5E, EXOC1,
RICTOR, PLAC8, NBAS, FUT8, NCKAP1, PIK3C2A, TNKS, AKAP10, UBE3C, CHD1L, STXBP3, FNIP1, PNN, RNF213, SREK1, DDX1, BICRAL, MELK, ZNF638, GSK3B, RALGAPB, NSD1, ZNF462, RYK, SIPA1L1

Decreased expression (100):
GAPDH, TMSB10, TFPI2, YBX3, RPLP1, TPT1, TPI1, HSPA5, PTMA, RPL37, RPL12, RPL35A, RPS8, RPL23, RPS3, RPL34, EGR1, MT2A, TXNRD1, RPS21, TM4SF1, RPS19, RPL26, RPL38, RPL32,
RPS27, HNRNPA2B1, FTL, RACK1, DDX5, RPS15, RPL31, RPL8, RPL19, RPL5, IGF1R, NACA, RPL36, RPL37A, RPS29, RPLP2, RPLP0, EIF1, ENO1, RPL17-C18orf32, EEF2, ACTG1, HSP90AA1, RPL13A, MYL12B,
OSMR, RPL35, ATP5F1E, RPL9, RPS27A, EIF4A1, ATP1B3, RPS6, HSP90B1, RPS4X, RBM39, RPL11, VIM, LOC112694756, HLA-B, MORF4L2, CALM2, NAP1L1, RPS17, S100A11, YBX1, RPL27, KLF6, RPS10, DEK,
FUS, UBB, RPL4, HNRNPU, HSP90AB1, RPS14, YWHAB, PRRC2C, HNRNPK, RPS24, PPP6R3, RAB7A, RPS23, RPL27A, IFI6, GSTP1, RPS13, ELL2, STAT1, VDAC1, BASP1, B2M, RPL30, MYL12A, IER3
